Gene list: AD-91-LE02_1uM
Species: Homo sapiens
Database: Harmonizome dataset NIBR DRUG-seq U2OS MoA Box Gene Expression Profiles
Description: Dose=1uM, Felbamate, GABA(A) Receptor Modulators targeting GRIN2A, GRIN2B, GRIN3A (Novartis, 3331)
Link: https://pubchem.ncbi.nlm.nih.gov/compound/3331
Set type: drug perturbation
Association: gene-drug perturbation associations by differential expression of gene following drug perturbation
Measurement: gene expression by RNA-seq

Increased expression (11):
MYL2, RPS18, RPS14, GNG5, RPL18A, MYL6, BSG, MAPK10, COX8A, SPINK4, RRP9

Decreased expression (48):
- NDC1 (NDC1 transmembrane nucleoporin)
- TNPO1 (transportin 1)
- ATP1B3 (ATPase Na+/K+ transporting subunit beta 3)
- CASP4 (caspase 4)
- YWHAQ (tyrosine 3-monooxygenase/tryptophan 5-monooxygenase activation protein theta)
- VTI1B (vesicle transport through interaction with t-SNAREs 1B)
- ANXA1 (annexin A1)
- RPL9 (ribosomal protein L9)
- SLC38A2 (solute carrier family 38 member 2)
- YTHDC1 (YTH N6-methyladenosine RNA binding protein C1)
- IQCB1 (IQ motif containing B1)
- TOMM7 (translocase of outer mitochondrial membrane 7)
- NFKBIZ (NFKB inhibitor zeta)
- BLOC1S2 (biogenesis of lysosomal organelles complex 1 subunit 2)
- MAIP1 (matrix AAA peptidase interacting protein 1)
- POLR1D (RNA polymerase I and III subunit D)
- PITPNB (phosphatidylinositol transfer protein beta)
- TRIM33 (tripartite motif containing 33)
- RPS4X (ribosomal protein S4 X-linked)
- FTH1 (ferritin heavy chain 1)
- ENOSF1 (enolase superfamily member 1)
- TRIAP1 (TP53 regulated inhibitor of apoptosis 1)
- KHK (ketohexokinase)
- GTF2F2 (general transcription factor IIF subunit 2)
- MAGEB2 (MAGE family member B2)
- SRP14 (signal recognition particle 14)
- IL31RA (interleukin 31 receptor A)
- TMEM245 (transmembrane protein 245)
- PHF10 (PHD finger protein 10)
- COPA (coat protein complex I subunit alpha)
- SLC6A16 (solute carrier family 6 member 16)
- GABPB1 (GA binding protein transcription factor subunit beta 1)
- PYURF (PIGY upstream open reading frame)
- UBE2E3 (ubiquitin conjugating enzyme E2 E3)
- RPL12 (ribosomal protein L12)
- TMSB10 (thymosin beta 10)
- NDUFS3 (NADH:ubiquinone oxidoreductase core subunit S3)
- TMEM65 (transmembrane protein 65)
- SUCLG2 (succinate-CoA ligase GDP-forming subunit beta)
- ETF1 (eukaryotic translation termination factor 1)
- CPOX (coproporphyrinogen oxidase)
- SLC25A3 (solute carrier family 25 member 3)
- RPS8 (ribosomal protein S8)
- HADH (hydroxyacyl-CoA dehydrogenase)
- GGH (gamma-glutamyl hydrolase)
- METTL9 (methyltransferase 9, His-X-His N1(pi)-histidine)
- SLC25A17 (solute carrier family 25 member 17)
- ARMCX2 (armadillo repeat containing X-linked 2)
